Organism: Homo sapiens
Source: Enrichr library LINCS L1000 Chem Pert
Set type: genes differentially expressed after treatment with a drug or compound
Resource: https://clue.io/

Up-regulated or higher (86):
AAK1, ABCC6, ABCC8, ADH5, ANXA2P2, ARHGDIA, ASRGL1, ATAD2, ATN1, ATP6V0C, BCL2L13, BCL6, BET1, C2CD2L, CALY, CAPRIN1, CASKIN2, CCDC85B, CCNC, CD163, CD53, CD6, CDC14A, CDC14B, CDH3,
CGREF1, CH25H, CLCNKB, COMMD4, CRLF1, DDX31, DENND5B, DENR, DNTTIP2, DPM3, DPT, DYNLT3, EIF3M, EIF4B, ENPP1, ERLIN1, FBXO9, FPGS, GABBR2, GAL, GDPD5, GHITM, GJD2, GNAO1, GRID2,
GRIN1, GTF2H3, H2BC8, IFNA2, IFT122, LAMC3, LINC00472, LMO4, LOC100508797, LPAL2, MAPK1IP1L, MTCL1, NPEPL1, NPRL3, NRP2, NTRK2, PDE4DIP, PKP3, PODNL1, PPIB, PRKCI, SSBP2, STX1A, TGM2, TMCO1,
TRAM2, TRIB3, TRIM13, VWA7, ZNF783, ZNF787, ZNF79, ZNHIT2, ZNHIT3, ZNHIT6, ZSCAN12

Down-regulated or lower (37):
ADA, ALDH7A1, ANO10, APOC4, ASB8, ASGR2, ASIC2, ATG4B, C6orf62, CALM1, CCR9, CD86, CEMP1, CPOX, CXCR4, DDX18, ERVMER34-1, FBLN2, FOXA2, GNPDA1, IL12A, KRT10, LOC100499177, MYCBP, PPP2R5B,
PRAF2, RBKS, RPP38, RRP1B, SCRN1, SLC35F6, TBP, TCEA2, TXNRD1, UBR7, XBP1, ZNF451

Gene list: CPC006 PL21 6H-tipifarnib-p2-10.0
